Organism: Homo sapiens
Source: Harmonizome dataset CMAP Signatures of Differentially Expressed Genes for Small Molecules
Set type: small molecule perturbation
Association: gene-small molecule associations by differential expression of gene following small molecule perturbation
Measurement: gene expression by microarray

Increased expression (97):
- ACP3 (acid phosphatase 3)
- ACTL8 (actin like 8)
- ADPRM (ADP-ribose/CDP-alcohol diphosphatase, manganese dependent)
- AKR1B1 (aldo-keto reductase family 1 member B)
- ALOX15 (arachidonate 15-lipoxygenase)
- ANP32A-IT1 (ANP32A intronic transcript 1)
- APC (APC regulator of Wnt signaling pathway)
- ARFGEF1 (ARF guanine nucleotide exchange factor 1)
- ARHGEF12 (Rho guanine nucleotide exchange factor 12)
- ARPIN (actin related protein 2/3 complex inhibitor)
- ATM (ATM serine/threonine kinase)
- ATP6V1G2 (ATPase H+ transporting V1 subunit G2)
- BGN (biglycan)
- BRINP2 (BMP/retinoic acid inducible neural specific 2)
- BTRC (beta-transducin repeat containing E3 ubiquitin protein ligase)
- CACNB1 (calcium voltage-gated channel auxiliary subunit beta 1)
- CALCR (calcitonin receptor)
- CAMK2B (calcium/calmodulin dependent protein kinase II beta)
- CARD14 (caspase recruitment domain family member 14)
- CASR (calcium sensing receptor)
- CBX8 (chromobox 8)
- CCR2 (C-C motif chemokine receptor 2)
- CDYL (chromodomain Y like)
- CEACAM7 (CEA cell adhesion molecule 7)
- CFAP410 (cilia and flagella associated protein 410)
- CFLAR (CASP8 and FADD like apoptosis regulator)
- CNN1 (calponin 1)
- COL1A1 (collagen type I alpha 1 chain)
- COPE (coat protein complex I subunit epsilon)
- DBN1 (drebrin 1)
- DLC1 (DLC1 Rho GTPase activating protein)
- DLX2 (distal-less homeobox 2)
- EDNRB (endothelin receptor type B)
- EHD1 (EH domain containing 1)
- EPHA1 (EPH receptor A1)
- EXOC7 (exocyst complex component 7)
- FDPS (farnesyl diphosphate synthase)
- FLI1 (Fli-1 proto-oncogene, ETS transcription factor)
- GINS4 (GINS complex subunit 4)
- GLP1R (glucagon like peptide 1 receptor)
- GUSBP3 (GUSB pseudogene 3)
- HCAR3 (hydroxycarboxylic acid receptor 3)
- HFE (homeostatic iron regulator)
- HOXC5 (homeobox C5)
- HSPA12A (heat shock protein family A (Hsp70) member 12A)
- IL11 (interleukin 11)
- INO80B (INO80 complex subunit B)
- ITPR1 (inositol 1,4,5-trisphosphate receptor type 1)
- JHY (junctional cadherin complex regulator)
- KCNAB2 (potassium voltage-gated channel subfamily A regulatory beta subunit 2)
- KCNH2 (potassium voltage-gated channel subfamily H member 2)
- LRRN3 (leucine rich repeat neuronal 3)
- LTBP4 (latent transforming growth factor beta binding protein 4)
- MAN1A2 (mannosidase alpha class 1A member 2)
- MARS1 (methionyl-tRNA synthetase 1)
- MBTD1 (mbt domain containing 1)
- MICOS10P1 (MICOS10 pseudogene 1)
- MXRA5 (matrix remodeling associated 5)
- NAA80 (N-alpha-acetyltransferase 80, NatH catalytic subunit)
- NCOA2 (nuclear receptor coactivator 2)
- NF1 (neurofibromin 1)
- NFATC1 (nuclear factor of activated T cells 1)
- NFKB2 (nuclear factor kappa B subunit 2)
- NFX1 (nuclear transcription factor, X-box binding 1)
- NOL12 (nucleolar protein 12)
- NPR2 (natriuretic peptide receptor 2)
- OASL (2'-5'-oligoadenylate synthetase like)
- PAX2 (paired box 2)
- PAX5 (paired box 5)
- PCDH1 (protocadherin 1)
- PEAK1 (pseudopodium enriched atypical kinase 1)
- PIDD1 (p53-induced death domain protein 1)
- PLLP (plasmolipin)
- PMAIP1 (phorbol-12-myristate-13-acetate-induced protein 1)
- POMT2 (protein O-mannosyltransferase 2)
- PPIA (peptidylprolyl isomerase A)
- PPP4R3A (protein phosphatase 4 regulatory subunit 3A)
- PTGDS (prostaglandin D2 synthase)
- PUM1 (pumilio RNA binding family member 1)
- RAD51 (RAD51 recombinase)
- RAD51B (RAD51 paralog B)
- RPS3A (ribosomal protein S3A)
- RUNX1 (RUNX family transcription factor 1)
- SFI1 (SFI1 centrin binding protein)
- SOS2 (SOS Ras/Rho guanine nucleotide exchange factor 2)
- ST3GAL2 (ST3 beta-galactoside alpha-2,3-sialyltransferase 2)
- TAF6L (TATA-box binding protein associated factor 6 like)
- TASL (TLR adaptor interacting with endolysosomal SLC15A4)
- TEP1 (telomerase associated protein 1)
- TMPRSS4 (transmembrane serine protease 4)
- TONSL (tonsoku like, DNA repair protein)
- TP53I11 (tumor protein p53 inducible protein 11)
- TPMT (thiopurine S-methyltransferase)
- TPR (translocated promoter region, nuclear basket protein)
- TSC22D2 (TSC22 domain family member 2)
- WSCD1 (WSC domain sialate O sulfotransferase 1)
- WWOX (WW domain containing oxidoreductase)

Decreased expression (100):
TAB1 PAIP2B CLSPN LMNB1 TRIM25 LINC00339 DLEU2 CASD1 FKBP1B CHRNA10 ITGA3 USB1 TSGA10 C1orf159 CYP2B7P LOC202181 PRSS53 MPP3 CD82 GABRR2 ALPK1 MMP2 MUC3B CAMKMT RPRM
FILIP1L CPAP GAMT ZNF430 HS3ST3A1 GNA13 CDC42EP1 STEAP4 MAP2 ERN2 TAP1 HDAC4 KLF3 OSGEPL1 USP20 ZNF586 PRR4 RIN1 SKA1 RPL10L TAF5L SLC35C1 GABPA ACADSB BRIP1
LTBP2 ADM TCTN2 ZNF747 H2AC13 PDE6C SLC41A3 FAM110B RHPN1-AS1 STON1 MRPS18C MAP3K14 SYNC SLC25A21 C22orf46P NEUROD1 LIN7A STX1A DUSP2 VSIG10 SLC67A1-AS DDIT3 SYBU S100A2 ZNF34
NRTN SIGLEC15 PODXL2 LAMP3 SND1-IT1 ZNF16 CUZD1 POLH DOC2A FBXO22 KIZ MRNIP STAG3 MEFV ZNF552 TRNAU1AP LOC100286895 DDX54 VASH1 CTAGE9 CPED1 ASH1L FGGY CIRSR ARHGDIG

Set: propantheline bromide-4798
